Organism: Mus musculus
Source: Enrichr library SysMyo Muscle Gene Sets
Set type: genes differentially expressed in disease samples or models against controls
Resource: http://sys-myo.rhcloud.com/

Down-regulated or lower (54):
- Nfe2l1 (nuclear factor, erythroid derived 2,-like 1)
- Smim26 (small integral membrane protein 26)
- Ifngr2 (interferon gamma receptor 2)
- Gpcpd1 (glycerophosphocholine phosphodiesterase 1)
- Siva1 (SIVA1, apoptosis-inducing factor)
- Cs (citrate synthase)
- Atp6v0a1 (ATPase, H+ transporting, lysosomal V0 subunit A1)
- Ttc7 (tetratricopeptide repeat domain 7)
- Plekhb2 (pleckstrin homology domain containing B2)
- Gna12 (guanine nucleotide binding protein, alpha 12)
- Frg1 (FSHD region gene 1)
- Cd1d1 (CD1d1 antigen)
- Tmem38b (transmembrane protein 38B)
- Dhx9 (DExH-box helicase 9)
- Txnip (thioredoxin interacting protein)
- Pex5 (peroxisomal biogenesis factor 5)
- Dpp4 (dipeptidylpeptidase 4)
- Tgfbr2 (transforming growth factor, beta receptor II)
- Snx32 (sorting nexin 32)
- Akap12 (A kinase anchor protein 12)
- Nipsnap2 (nipsnap homolog 2)
- Ppp4c (protein phosphatase 4, catalytic subunit)
- Hjurp (Holliday junction recognition protein)
- Kcnq5 (potassium voltage-gated channel, subfamily Q, member 5)
- Akt1 (Akt serine/threonine kinase 1)
- Cox6a1 (cytochrome c oxidase subunit 6A1)
- Irf7 (interferon regulatory factor 7)
- R3hdm4 (R3H domain containing 4)
- Sgpl1 (sphingosine phosphate lyase 1)
- Scn4a (sodium channel, voltage-gated, type IV, alpha)
- Trmt13 (tRNA methyltransferase 13)
- Plekhj1 (pleckstrin homology domain containing J1)
- Sox17 (SRY (sex determining region Y)-box 17)
- Snhg6 (small nucleolar RNA host gene 6)
- Lincmd1 (long intergenic non-protein coding RNA of muscle differentiation 1)
- Sox18 (SRY (sex determining region Y)-box 18)
- Dcaf12 (DDB1 and CUL4 associated factor 12)
- Cmbl (carboxymethylenebutenolidase homolog)
- Smad7 (SMAD family member 7)
- Id2 (inhibitor of DNA binding 2)
- Pdcd2l (programmed cell death 2-like)
- Cebpb (CCAAT/enhancer binding protein beta)
- Mertk (MER proto-oncogene tyrosine kinase)
- Ulk1 (unc-51 like kinase 1)
- Snord104 (small nucleolar RNA, C/D box 104)
- Tmem191 (transmembrane protein 191)
- Unc5a (unc-5 netrin receptor A)
- Gpam (glycerol-3-phosphate acyltransferase, mitochondrial)
- Srsf9 (serine and arginine-rich splicing factor 9)
- Ppat (phosphoribosyl pyrophosphate amidotransferase)
- Selenbp1 (selenium binding protein 1)
- Tst (thiosulfate sulfurtransferase, mitochondrial)
- Smarca5 (SNF2 related chromatin remodeling ATPase 5)
- Adhfe1 (alcohol dehydrogenase, iron containing, 1)

Set: MGS1494 Murine soleus mir 206 133b KO v WT E-MTAB-2439
Study: E-MTAB-2439
